Organism: Homo sapiens
Source: CM4AI KOLF21J CRISPRi Gene Perturbation Atlas, Harmonizome

Up-regulated genes (230):
PNPLA1, AIPL1, IL5RA, GIMAP4, C4orf51, POMK, RNF149, LY6K, ADAM2, NIPAL4, ZC3H11C, SLC2A6, CBS, CIDEA, A1CF, TRIM31, LY6G6C, OTOP2, BOP1, SPATA31H1, GPR83, PCDHGA12, TDRD9, CAMP, RPF2,
TSHZ1, DUXB, ARF3, NBPF19, MPL, COX7A1, C17orf58, C1orf162, GFRA3, UBE2QL1, PPIP5K2, ADGRF3, DDX19A, ST6GALNAC2, FSIP2, FNDC8, NPBWR1, ALOX5AP, TM4SF19, KLHL36, NCOR1, COPS7B, SPMIP9, TMEM87A, BIN2,
HEPN1, SHISA8, PITX2, SELP, ZNF619, DOK2, CACNG4, SLC28A3, RASGEF1B, APLP1, FNIP2, APOBEC3C, CCDC178, TAF9B, ZNF670, PARP3, ACE2, GPR150, BCL2L15, TUBA3D, OASL, PPP1R14D, TOR1B, SMAD9, CRYBB3,
COXFA4L3, ITIH4, ENDOG, MTFR2, YIPF4, FRG2C, NRK, C1orf232, NTMT2, SLC5A12, SLC22A11, ESF1, CCDC27, HRK, TMEM184A, MORN5, KYNU, CD38, AMDHD1, C1orf146, CD209, ALKAL2, PDCD1LG2, CUL7, TARS2,
LY6L, HCST, IGFL2, DISC1, VTCN1, PPBP, DKK1, ACSM5, RERGL, MSANTD5, APOL2, NEMF, TMEM31, RSPO3, THEMIS, GPR141, LMO1, DHX33, TMPRSS12, GPR151, S100P, KCNJ15, LHX2, MFAP4, KRT12,
PSCA, CDCP2, OR6F1, AQP6, APOC4, PCDH20, NANOGNB, FUT3, PRDM12, SSTR5, SNX31, FAM186A, PDK3, C6orf58, ZFP42, HIC1, GLT1D1, RGS8, FAM78A, IL21R, PLXNA3, CXCL16, FGD2, FGF7, NKX6-1,
SMIM43, ARL13A, RFPL2, POF1B, HLA-G, VWA3B, CTRB2, MYLK2, CES4A, TGOLN2, COQ8A, TMEM235, HKDC1, CYSLTR1, TMEM269, OR14A2, PCDHGB5, HAPLN2, MEPE, DDI2, LENEP, GCNT3, KRT80, POLR1D, PMP2,
CFP, HHAT, SCGB1A1, CHRNB3, SYNGR3, MYDGF, LAMA1, GPD2, NAT16, HBA1, LRRC49, BEST3, GNA15, C16orf46, GNG13, UCP1, GABRA6, C7, LYAR, ZIC4, RPS28, POPDC2, GSC2, TMEM59, ACTB,
RBIS, DPP3, IGIP, MORN2, ERAS, C3orf70, MAP4, UBA7, CYP1A1, WNT7B, OTULINL, FAM177B, PADI1, SPINT1, TMEM179, FIBIN, NR2F2, CASQ1, ATP2B3, HELT, SLC23A3, SNRPB, PLCL1, STING1, HRH4,
CPED1, BRCA2, MPC2, H2BW1, P2RX2

Silenced gene: GSTO1
